Organism: Homo sapiens
Source: Harmonizome dataset LINCS L1000 CMAP Signatures of Differentially Expressed Genes for Small Molecules
Set type: small molecule perturbation
Association: gene-small molecule associations by differential expression of gene following small molecule perturbation
Measurement: gene expression by L1000 assay

Increased expression (79):
1060P11.3, ALDH1A3, AQP3, ATF3, ATP2A2, BAG3, CACYBP, CCL2, CCL20, CD44, CD55, CLDN10, CTSH, CTSL, CXCL1, CXCL2, CXCL3, CXCL8, CYP1B1, DDIT3, DNAJA1, DNAJB1, DOCK9, DUSP5, FHL2,
FOSL1, GABPB1, GADD45A, GCH1, GDF15, HBEGF, HERPUD1, HLA-DQA1, HLA-DQB1, HSPA1A, HSPA5, HSPA6, HSPA8, HSPD1, HSPH1, IER3, IER5, IL6, INHBA, JUN, JUNB, KLF4, LGALS8, LIF, LRRC59,
MAFF, MAST4, MCL1, NUCB2, NUP58, PHLDA1, PHLDA2, PLAUR, PMAIP1, PNP, PPP1R15A, PTGS2, RALA, RGS2, S100P, SAT1, SLC20A1, SLIT2, SOD2, SPINK1, SPINT2, SQSTM1, SRSF7, TBX2, TLCD3A,
TNC, TNFAIP3, TP53BP2, UPP1

Decreased expression (47):
- ACACB (acetyl-CoA carboxylase beta)
- ACAT1 (acetyl-CoA acetyltransferase 1)
- ADIPOQ (adiponectin, C1Q and collagen domain containing)
- ALDOC (aldolase, fructose-bisphosphate C)
- APMAP (adipocyte plasma membrane associated protein)
- BDH1 (3-hydroxybutyrate dehydrogenase 1)
- BST2 (bone marrow stromal cell antigen 2)
- CD24 (CD24 molecule)
- CEBPA (CCAAT enhancer binding protein alpha)
- CKB (creatine kinase B)
- CPVL (carboxypeptidase vitellogenic like)
- DBI (diazepam binding inhibitor, acyl-CoA binding protein)
- DHCR7 (7-dehydrocholesterol reductase)
- DUSP4 (dual specificity phosphatase 4)
- ECI1 (enoyl-CoA delta isomerase 1)
- EPB41L4B (erythrocyte membrane protein band 4.1 like 4B)
- FADS2 (fatty acid desaturase 2)
- FAM162A (family with sequence similarity 162 member A)
- G0S2 (G0/G1 switch 2)
- GPD1 (glycerol-3-phosphate dehydrogenase 1)
- GSE1 (Gse1 coiled-coil protein)
- GYG2 (glycogenin 2)
- HADH (hydroxyacyl-CoA dehydrogenase)
- HMGN3 (high mobility group nucleosomal binding domain 3)
- HSD17B11 (hydroxysteroid 17-beta dehydrogenase 11)
- HSDL2 (hydroxysteroid dehydrogenase like 2)
- ITGAE (integrin subunit alpha E)
- MTARC1 (mitochondrial amidoxime reducing component 1)
- NMU (neuromedin U)
- NPY1R (neuropeptide Y receptor Y1)
- NRN1 (neuritin 1)
- PDZK1 (PDZ domain containing 1)
- PECR (peroxisomal trans-2-enoyl-CoA reductase)
- PLIN1 (perilipin 1)
- POLR2L (RNA polymerase II, I and III subunit L)
- PPP1R1A (protein phosphatase 1 regulatory inhibitor subunit 1A)
- PPP1R3C (protein phosphatase 1 regulatory subunit 3C)
- RBM47 (RNA binding motif protein 47)
- RBP4 (retinol binding protein 4)
- S100A12 (S100 calcium binding protein A12)
- SC5D (sterol-C5-desaturase)
- SLC1A1 (solute carrier family 1 member 1)
- SLC5A6 (solute carrier family 5 member 6)
- TFAP2A (transcription factor AP-2 alpha)
- TIMP4 (TIMP metallopeptidase inhibitor 4)
- TM7SF2 (transmembrane 7 superfamily member 2)
- ZNF185 (zinc finger protein 185 with LIM domain)

Gene set: BRD-K32896438_-666_ASC_24.0_h_10.0_um
